# KCNH7

Organism: Homo sapiens
Source: Harmonizome dataset LINCS L1000 CMAP CRISPR Knockout Consensus Signatures
Set type: gene perturbation
Association: gene-gene associations by differential expression of gene A following perturbation of gene B
Measurement: gene expression by L1000 assay

potassium channel, voltage gated eag related subfamily H, member 7. Voltage-gated potassium (Kv) channels represent the most complex class of voltage-gated ion channels from both functional and structural standpoints. Their diverse functions include regulating neurotransmitter release, heart rate, insulin secretion, neuronal excitability, epithelial electrolyte transport, smooth muscle contraction, and cell volume. This gene encodes a member of the potassium channel, voltage-gated, subfamily H. This member is a pore-forming (alpha) subunit. There are at least two alternatively spliced transcript variants derived from this gene and encoding distinct isoforms. [provided by RefSeq, Jul 2008] (NCBI Entrez Gene Database, 90134)

Increased expression (250):
CARMIL1 GLUL IFIT1 FRS2 TNFSF10 IFI44L BEX1 S100A8 TCN1 CFB EEF1A2 CRABP2 SLC1A3 C3 TACSTD2 RB1 AGT IFI44 RGCC SCRG1 SNX10 RHOBTB3 AQP1 BAALC CRYAB
MMP10 OXA1L GATM F3 SERPINA1 IFIT3 SERPING1 POLR2D ADM STK10 MT1E H2AC6 CSPG5 TNC MT1X G0S2 CX3CL1 PPP1R15A KRT15 CFI GABRP SIRT3 SLC2A10 PROM1 RTN4
BCL6 S100A9 KRT5 ATAD2 CXCL8 RUNX1 GNAQ IFI16 KRT19 PLK2 SERPINA3 YEATS4 ORM1 GAP43 CHEK1 KRT13 RBM34 TUBB2A H2BC5 NPTXR SERPINF1 GNA13 ANPEP COPS7A CHI3L1
OLR1 BCAT1 CD14 SUMO3 KRT7 E2F2 HLA-F TNFAIP6 LASP1 CP WASF1 IFITM2 ASS1 EXOC5 GPX1 STAT6 EDNRB FOXG1 TMT1A NLGN4X TMEM176B RSL1D1 MT1HL1 LMO2 MX1
SERPINB1 PDZK1 CRK RHOB KRT14 ZNF468 LHFPL6 SELL PEA15 DEPP1 TIMP3 YWHAH MRPL36 TCTA KIF23 GBA1LP RRM2 NHERF1 IVNS1ABP KRT17 GNE PAK1 PMP2 ST3GAL6 CA2
ANOS1 ADA KLHL7 SH3GL2 S100B BRINP3 SCAMP1 PSCA SERPINB4 IFITM3 SEPTIN6 SERPINB3 MICB TANK CD40 MAL ELOVL2 FABP7 PI3 TRIB2 SORD ISG15 BHMT2 B3GNT2 ATP6V1C1
ZIC1 UBXN7 SKA1 SLC22A4 RGS10 NMD3 GALNT14 OLFM1 SERPINC1 CCK LTF SEC14L1 NEU1 GPD2 PCDH8 PCLAF H1-10 DTNA BBOX1 SLC2A5 RCAN1 ZNF711 MBOAT7 PTPRG AP2M1
CYP1A1 VAMP8 VCAN SPEN RPRD1A MT1H TBC1D1 HSPA6 EHHADH GAD1 RIDA PTTG1IP CCN2 SRSF5 GLCE ANTXR1 LOX PWP1 TAF9B OAS2 TXLNG ARHGDIB AOX1 FMO3 GABPA
PITX1 METAP2 INHBA MT2A GFAP NME4 IREB2 CEBPA SLC17A9 SLC6A14 NCAN FCER1A DHRS9 DNTT CCL14 PRIM2 GPM6A MAFB DNAJC6 PTPRZ1 KRT23 MS4A4A NKX2-2 STATH VTN
ADAM12 LCP1 SPRR3 MT1M HPX APOA2 FOXC1 SPR NMRK1 R3HCC1L CCDC88A TRIM22 KLF6 ANXA2P2 SLC16A2 TDG TOMM20 EHD3 CCT2 CNTN1 CFHR5 JAKMIP2 LY6E LY6H ALDH1L1

Decreased expression (249):
AGR2, MAP7, HOPX, DEGS1, NVL, TLCD3A, GNG11, IARS2, LSM5, STAP2, PPP3CA, GULP1, HPGD, PDIA4, TARP, UCHL1, MICAL2, DLK1, ATP8A1, WT1, GPX2, LY75, PPP1R13B, CDH1, SLC38A1,
MLPH, TSPYL5, MAF, SPINT2, CCL19, LPAR1, PLPP2, LDOC1, ANK2, RELB, PCP4, COCH, GCH1, ANK3, PDE4D, PLA1A, PRUNE2, EFNB2, QPCT, JAG1, LGR5, ZNF589, CTBP2, TACC2, TCIM,
KLF5, LIMCH1, SYNE1, CDH17, CLIC5, ADAMDEC1, ALCAM, F2RL1, AMIGO2, COL1A2, CHP1, CSGALNACT1, ACSL5, FRMD4B, CYFIP2, MAOA, NPY, TYRP1, COL4A5, CCL21, CDC20, CST7, MYH11, IKZF1, ACSM3,
PRKACB, CADM1, PLAAT3, NT5E, RRAS2, KCNE4, STT3A, SERINC5, CALML5, GUCY1A1, ABCC4, MTUS1, STK26, CXCL9, TMX4, FZD5, LAMP5, CD9, CTSK, NAV2, NBL1, SLC7A8, FOLH1B, COL9A2, RASSF2,
PDE10A, CCL20, NEDD9, TSPAN4, TSPAN8, GGT1, ZBED5, CCL5, NID2, DSC1, CDK2AP2, GALC, PDGFRL, SPTSSA, NELL1, TRPM4, BANK1, PPIB, ETS2, ALDH3A2, LTBP1, GPR143, HNRNPL, UGDH, WIPF1,
IL1R1, BASP1, CSF2RB, PRKCZ, RGS5, RESF1, PTP4A3, SLC44A4, GSPT2, BMP2, EPHX1, GRHL2, PCDH9, RALGAPA1, OLFM4, AP1M2, COL16A1, POF1B, ADAM9, LDB3, LGALS3, LORICRIN, RNF144A, RNASE1, GALNT10,
PDGFD, JUP, PYCARD, CISH, TIMM13, SLC12A2, LDB1, CYCS, PMEL, OVGP1, TMC5, PPP1R7, MBL2, SCG5, CHST2, LRRC17, WWOX, CDSN, CTSV, MYO5C, PIGK, TULP4, PHYH, DOCK9, GUSB,
HYOU1, HOMER3, UGT2B17, SOCS2, NIBAN1, ENO3, KLK3, TNS3, CDC42EP3, GOLGA8H, ELAPOR1, NUTF2, CLDN3, P3H4, GSTM3, PRSS8, PASK, WSB1, PYGB, MSRB2, AUTS2, SOCS1, PAIP2B, IL32, ADGRF5,
HMGN3, TMEM106B, TBL1X, FGL1, MALL, NUPR1, COPS3, NAGLU, FOXA2, ICA1, PRSS3, PDPK1, MLF1, NSG1, FILIP1L, SEC23A, ODC1, ARHGAP29, GCNT3, NAV3, MYO6, CD320, HGSNAT, NANOG, MANF,
OLFML2A, ZBTB20, HMGB3, LTB, LGR4, RGS17, GLB1L2, RDH11, HOXB6, CHMP6, MUC13, BSCL2, TSPOAP1, PIR, FTH1, HLA-DMB, RABGAP1L, CALML3, ICAM2, ALDH2, PHTF2, CELF2, BCAT2, PLXNC1

Link: https://ncbi.nlm.nih.gov/gene/90134
